Organism: Homo sapiens
Source: CM4AI KOLF21J CRISPRi Gene Perturbation Atlas, Harmonizome

Up-regulated genes (253):
OPRK1, EIF4B, PABPC4, NPC1L1, CDKN2B, YWHAB, EIF2S2, RNF114, KLHL1, HCAR1, CD93, PRTN3, DUS3L, ATM, AP1B1, GPR22, NUDT18, ARSF, ZWINT, PIP4K2A, PRDX1, ADAT2, DMBX1, FAM3D, CELF6,
OVCH1, SLC24A4, CCDC70, RASSF10, AJM1, CDH5, MEFV, DYM, SLC2A7, SLC46A1, SPRR1B, DERPC, TF, SOSTDC1, TRPC6, TEX15, POP5, ARHGAP22, ASGR2, GFI1B, NXPE4, MAGED4, TMIGD3, TBX15, GCKR,
LMNTD2, RAB44, ZNF503, RSAD2, FAT3, FAM90A1, COX6A2, ASIC4, BHLHE40, CDKN2A, PPP1R3A, TMEM107, S100A14, GCSH, IL6, FNDC9, ITIH6, BMP3, CALCA, ZNF428, FOXG1, SLC35G1, IL40, AANAT, ASTN1,
JAG2, CERKL, TRNT1, ST6GALNAC4, TCF23, CD3E, SPRR2E, MS4A13, CRYBA1, FAM177B, GP5, GNAT2, HPR, TSKS, PPP1CB, TSLIG3B, FBXO7, MRPL40, LSM14B, DUSP29, ACOT12, TNFRSF13B, ZPR1, FOSB, CHRNB4,
SLC39A5, SMIM17, TMEM86B, PTPN22, GH2, OBI1, CXCL5, UBL3, PRRX1, ABCA13, AP5S1, CSF1R, GOLT1A, IDI2, CLCNKB, ZBTB44, SCGB2B2, FNDC8, IGFL2, GUCY2D, LRRC61, ZNF319, OTOA, KCNJ9, DOK7,
ACVR1C, TAGLN3, PTGS2, LGALS2, ICAM5, LRRC4C, H2AC1, EXOC3L1, CHAC2, TRIP11, GYS2, VWA3A, DYNAP, LURAP1L, MMP28, UGT2B17, CHRNA2, DRC1, TUBB1, OOSP3, SPATA31H1, TCF21, SELPLG, AZIN1, ZFP57,
MAPK11, DCX, TMPRSS7, DLX4, ENPP6, IL5, MYOZ3, MRPL2, CALHM5, MOS, ICAM4, PGM5, CHADL, GTSF1, CD200R1L, AQP6, TRIM55, ACER1, E2F7, TAGAP, SLC6A3, MEI1, PROZ, ATP6V0A2, CES4A,
LOC124909439, NPIPB9, TDRD6, NLRP1, MATCAP2, CYP2C18, ZNF35, SLAIN2, SLC46A3, ECEL1, CD209, PSD2, EHBP1L1, PDPN, DRD5, CSTL1, SRD5A2, THBD, FNDC1, RANBP10, MAL, BLK, NAT2, MALRD1, ZNF460,
CHST3, MAST4, CHTF8, HPX, DUOXA1, GNGT2, SH2D6, RRAD, LRTM3, CCER2, EGFL6, RETNLB, CABCOCO1, ADAM2, CH25H, AFMID, PLVAP, SFXN3, IFT80, CCDC150, TMEM272, KCNJ5, PIWIL1, GPR150, RNF222,
KRTAP4-1, TLCD3A, DAO, MEOX2, ROPN1L, H3-5, CDC42SE1, HBM, LDHC, ALOX15, RAPGEF6, PADI6, YIPF7, TRIM10, LOX, MEIG1, RABL2A, SEBOX, KHSRP, CABP4, MTG1, APOD, BTAF1, PPP1R1A, DLK2,
ASB15, OR7C1, CHRNA6

Silenced gene: ATXN3
